# Periheral Invariant Mait Periphery GSE132799 1

Organism: Homo sapiens
Source: Enrichr library RNAseq Automatic GEO Signatures Human
Set type: genes differentially expressed between conditions of a GEO RNA-seq study

Up-regulated or higher (250):
RPL18A, RPL37, RPL41, RPL36, LIME1, MCUB, RPS20, EPHA1, IGHM, COMMD6, AIF1, LEF1, TRBV7-1, CRIP2, GSTK1, RPL8, RBM38, TRAV21, RPS12, RPS6, TRBV18, RPL15, RPS10, RPL23, KLRA1P,
RPL3, FAU, RGS10, GRAP, CD52, CEACAM4, RPS15A, TRAV35, TRBV11-1, PIK3IP1, HAPLN3, EPPK1, RPS14, CORO1A, TRBC2, RPS27, DCXR, SOD1, TRBV7-2, RPS23, ARHGEF11, RPL29, GDF10, TRBV5-1, RPS15,
CPA5, RPL7A, TNFRSF4, DNAH6, RPL21, RPS17, RPL7, RPS28, CRIP1, PIM2, RPS8, ARHGAP45, CHI3L2, ARHGAP9, UCP2, PLEK2, TRBV2, NDUFB9, CD82, C1orf162, RPL14, TRBV16, TMSB10, RPS2P5, CTLA4,
TRAV36DV7, RPL5, RPL31, BMF, MARCKSL1, TRABD2A, RPL19, RPL13A, SSTR3, RMND5B, RPS25, RPS7, H1-10, TRAV34, CA5B, TRBV7-9, LIMD2, NOSIP, ATP6V0E2, TRAV38-2DV8, SLC22A17, LDLRAP1, ADTRP, TRADD, RPL22,
REG4, RPL34, RPS27A, TRBV5-5, TMEM219, CDH24, TRBV6-6, SELL, FXYD5, TPT1, PHLDA2, CDCA7L, SELENOW, TRAV8-3, AL049829.1, EEF1B2, TRBV12-3, UBA52, MEOX1, CMTM7, CORO1B, C12orf57, MMP11, RPS18, TRAV17,
TRAV40, PLK3, RPL36A, TRAC, RP11-294C11.4, UBE2E2, IGHV1OR15-1, RPS2, RPS16, EEF1G, RPL39, CLN5, NOP53, H1-3, MAN1C1, TRBV12-4, RPS29, TOX2, PFDN5, PKM, ITM2A, CALM3, RPL23A, TRAV8-4, RPL18,
RPS5, TBC1D10C, TRAV22, RGCC, PMEPA1, TRAV41, IL4R, IFITM1, RPLP2, RPS13, TRBV4-1, EEIG1, RPL27, RPL10A, PTP4A3, NOG, RPL12, TRBV19, RPS21, RPL28, GPR27, TRBC1, TSPO, CD5, FOXP3,
RPL11, RPL10, TMEM204, FCMR, RASGRP2, CTSL, GADD45G, NDFIP1, RPL35A, CELA1, BEX3, CCR7, TRAV18, STING1, ANKRD55, RPL32, RPLP1, TRAV23DV6, TRBV30, TRAV39, GGT7, TRBV27, SUSD3, RPL37A, CDC20,
RPS19, RPL38, LIMS2, RPSA, TRAV25, LAMTOR4, TRAV26-1, CCR12P, KRT73, CFP, TMEM256-PLSCR3, PTPRO, JAG2, RACK1, TMEM139, ADAM19, MAL, RPL27A, RPL35, COTL1, NEFL, DMRTC1B, TRBV5-4, RPS3, APBB1,
RPL13, RGPD1, ATP5MC2, LAIR2, SEPTIN9, SUN2, CD4, SPINT2, LDHB, HSPB1, FBLN7, GCSAM, GIMAP3P, CTSB, IFNGR2, GPSM3, PNMA8B, ITGB1, RPL30, WNT10A, RPL26, RPS11, RHOH, ECRG4, TCF7

Down-regulated or lower (250):
YPEL1, ARHGAP25, SEPTIN7, FSD1, SPON1, SLA, NFATC3, ZBTB16, GZMA, SH3BGRL2, MYBL1, LTK, NUCLEOLIN, UHMK1, MTNAP1, CTSH, IKZF3, TMEM171, LGALS3, TRGV4, RPS6KA3, UBXN4, WAC, CBLB, CD8A,
CEBPZ, ZFP36L2, GFPT2, EIF4G2, CHODL, CDC42EP3, CEBPD, SIGLEC9, GZMK, SCRN1, RHOC, DPP4, KLHL28, SIPA1L1, GPR65, JAML, SEC62, SPATS2L, ADD3, ELOVL4, PTPN11, TMEM182, STOM, PARP1, THRAP3,
PRDM1, PTGDR, EFCAB14, LRRFIP1, CFAP97, ADRB2, CANX, PTPN4, TSPAN15, SUPT16H, FKBP11, STAT4, CST7, HSP90B1, KLRK1, TRAV1-2, TRGC2, PIBF1, SH2D2A, PIK3AP1, SLC4A4, SCGB3A1, GTF3C1, SLC20A1, APOL3,
SLC17A3, ZNF770, ARL4C, PYHIN1, MAF, MAN1A1, LAX1, PRR5, NCR3, ERAP2, CTR9, ZRSR2P1, CCR6, HCST, YWHAH, NSG1, MATN2, COL6A2, CAPN12, GPBP1, TYROBP, MPPED2, CCL4L2, SRP72, TRGC1,
GATA6, CCR1, CLINT1, CCL20, CD160, CD8B, MYO6, KIF5C, ODF2L, F8, LMAN1, RP11-693N9.2, SH2D1A, IL4I1, IL18R1, KLRD1, GBP1, TRIQK, CMC1, LAG3, EOMES, PTPRE, ZNFX1, DNTTIP2, DISP1,
SPRY1, ZFP69, HSP90AA1, CTD-2331H12.8, TLE1, PHACTR2, COPA, NOLC1, EML4, THBS1, HSPA5, TGFBR3, HEG1, APMAP, FLT4, JAK1, PRF1, ZNF678, DKK3, MYO1F, SESN1, CXXC5, ITPKA, SLAMF7, PTPRC,
SEMA7A, ID2, TAX1BP1, PRPF38B, PDIA3, KLRF1, LARS1, KLRC4-KLRK1, KIF2A, RRAS2, LYAR, CCR5, SCART1, GPR171, PRSS35, PTGER2, RUNX2, MPHOSPH8, REST, NR1D2, B3GNT8, SIGLEC7, GLCCI1, BLK, PECAM1,
ZFP90, KLRG1, RGS2, RORA, TC2N, GYG1, SYNRG, WHRN, CPNE2, THEMIS, PTPN22, APOBEC3G, RNF20, CXCR4, COLQ, SLTM, KLRB1, ZDHHC17, DMKN, CALM1, DNAJC1, PCCA, MKNK1, CELF2, PKDCC,
COL5A1, DUSP1, KIR2DS4, FHL3, SLC38A1, CXCR6, TNFSF14, ARHGAP10, DBN1, SATB1, HDAC9, GAB3, KIF5B, LCP1, ERN1, SF3B1, GBP5, IL26, NHSL2, IL7R, ENDOD1, ABCB1, EDEM2, THUMPD1, FAM3C,
NBN, CD96, RBL2, CD69, EPOP, DAB2IP, MATR3, RAB18, HOPX, RBMS1, PDCD4, G3BP2, ALOX5AP, IFNGR1, TRBV6-4, PAGE5, MTDH, RORC, EPAS1, CTSW, IL23R, DUSP2, IL18RAP, SLC4A10, DEK

Study: GSE132799
